Organism: Homo sapiens
Source: Enrichr library RummaGEO DrugPerturbations 2025
Set type: genes differentially expressed after treatment with a drug or compound
Resource: https://rummageo.com/

Up-regulated or higher (723):
ABCA5, ABCA6, ABCA7, ABCA8, ABCC1, ABHD4, ACCS, ACD, ACKR4, ACOT13, ACOX2, ACSF2, ACSS3, ACTMAP, ADAMTS5, ADH5, ADORA1, AGBL5, AHNAK2, AHRR, AKR1C3, ALDH2, ALDH3A2, AMIGO1, AMPD3,
ANKRA2, ANKRD53, ANXA4, AP5Z1, APOBEC3C, APOBEC3D, APPBP2, ARHGAP28, ARHGAP9, ARHGEF3, ARHGEF6, ARID4A, ARL4C, ARL6IP5, ARLN, ARMC9, ARMCX1, ARMCX2, ARMCX3, ARMH1, ASAH1, ASIC1, ATF6B, ATOSA, ATP2C1,
ATP6AP2, ATP6V1G2, AZIN2, B2M, B3GALT4, B3GNT9, BATF2, BAX, BAZ2B, BBS2, BCAS3, BCL2L11, BDH2, BDKRB1, BDKRB2, BKGD, BLOC1S4, BMERB1, BMF, BNIP3L, BRD3OS, BSDC1, BTG2, BTN3A2, C12orf57,
C14orf132, C1QTNF1, C1QTNF5, C1RL, C3, C3orf62, C6orf120, CA5B, CACNB3, CACNG7, CAMLG, CAPN5, CARD6, CARMIL1, CASP7, CASP9, CBX7, CCDC102B, CCDC178, CCDC69, CCDC9B, CCL2, CCN3, CCND2, CCNG1,
CCNG2, CCR1, CD82, CDC42EP2, CDIP1, CDIPT, CDKN1C, CDKN2A, CDKN2B, CDPF1, CELF2, CES2, CFAP69, CFB, CFH, CFLAR, CHD6, CHMP2A, CHURC1, CIRSR, CLCN6, CLEC14A, CLIP3, CLIP4, CLK4,
CLN5, CLSTN3, CLVS1, CMBL, COL14A1, COL16A1, COL4A5, COL8A1, COLEC11, COQ8A, CORO6, CPXM2, CRABP2, CREB5, CREBRF, CREG1, CRTAP, CSTA, CTDSPL, CTSA, CTSF, CTSK, CTSO, CTTNBP2, CUL7,
CUL9, CYB561, CYB5D2, CYGB, CYLD, CYP1B1, CYP27A1, DAB2IP, DAZAP2, DBT, DCAF8, DCHS1, DDB2, DDIT3, DDR1, DDX3Y, DENND11, DHRS12, DLL1, DNAI3, DNAJC18, DNALI1, DNASE2, DNMT3A, DNPEP,
DOCK11, DSE, DTNA, DTWD1, DTX3, DUSP10, DUSP22, EAPP, ECE1, ECM1, EDA2R, EIF1AY, EIF3E, EIF3L, EIF4A2, EIF4B, ELP2, ENKUR, EPAS1, EPHX1, EPS8L2, ERCC5, ERMAP, ERP29, ESYT2,
F2RL2, F3, F8, FAIM2, FAM117B, FAM120B, FAM171B, FAM8A1, FAXDC2, FBXL20, FBXO32, FBXO44, FCGRT, FGD4, FGF7, FGFR4, FLCN, FTH1, FTL, GAB2, GABARAP, GAL3ST4, GALC, GALNT5, GATAD1,
GATD3, GLB1, GLMN, GLMP, GNPDA1, GPNMB, GPR108, GPR137B, GPR162, GPX3, GRN, GSTA4, GSTM1, GSTM2, GSTM4, GTF2IRD2B, GYPC, H1-2, H2AC6, H6PD, HAAO, HBP1, HDAC5, HEBP1, HECA,
HEXA, HGSNAT, HIBADH, HLA-A, HLA-B, HLA-C, HLA-DPA1, HMGCL, HPS1, HS1BP3, HTR2B, ICAM1, IFI16, IFITM1, IGBP1, IGF1, IGFBP4, IGFN1, IL1R1, IL34, IL6R, ING4, INKA2, INPP4B, IP6K2,
IRF2BPL, IRF9, IRS1, IRS2, ISCU, ITM2C, JAG1, JMY, KALRN, KBTBD11, KCND1, KCNJ2, KCNK1, KCTD1, KCTD7, KDM3A, KDM5B, KDM5D, KLC4, KLHDC2, KLHL24, KSR1, L3MBTL1, L3MBTL3, LAMA2,
LAMP1, LAMTOR3, LAPTM4A, LDB2, LDOC1, LGALS3, LHFPL2, LITAF, LMBRD1, LPAR1, LPIN3, LRIG1, LRP10, LTBR, LURAP1L, LY6E, LYNX1, LYSMD4, LZTS2, MACROH2A2, MAN1A1, MAN2B1, MAOB, MAP3K12, MAP3K5,
MAPK10, MAPK3, MARCHF8, MARF1, MAX, MCC, MDM2, MED28, MEF2D, MFAP2, MGMT, MIMS2, MINDY1, MKRN1, MLST8, MMAB, MMP12, MMP24OS, MNT, MON1B, MPPE1, MSI2, MTA3, MTHFR, MUSK,
MVB12A, MVP, MXD4, MXI1, MXRA5, MYBPH, MYL5, MYL6B, MYO18A, N4BP2L2, NACA, NAGLU, NBR1, NCOA7, NDUFA13, NEDD4L, NEO1, NFATC1, NFATC4, NFE2L2, NFIL3, NFKBIA, NFKBIL1, NHLRC4, NINJ1,
NINL, NIPAL2, NMRK1, NNAT, NOP53, NPC2, NR1H3, NR4A1, NR4A3, NSG1, NUDT18, OBSCN, OR4K13, ORAI3, OST4, P2RY1, PAPPA, PAPSS2, PARP10, PARP14, PARP3, PBLD, PBX1, PBXIP1, PCDH10,
PCDH18, PCDHGA10, PCDHGA11, PCDHGA2, PCDHGB7, PCMTD1, PCSK2, PCYOX1, PDE4D, PDE7B, PDGFRA, PDGFRL, PDPN, PDPR, PDZRN3, PELI2, PEPD, PFKFB2, PFKFB3, PGGHG, PGPEP1, PGRMC1, PGRMC2, PHEX, PHF1,
PHF21A, PHYKPL, PIANP, PID1, PIK3IP1, PJVK, PKIG, PLA2G4C, PLBD2, PLEKHG1, PLEKHM1, PLPP5, PLSCR4, PLTP, PLXND1, PNMA8B, PNPLA7, PPARA, PPFIBP2, PPM1M, PPP1R3B, PRDX5, PRG2, PRKCSH, PRKG1,
PROS1, PRR16, PRRG1, PRRX1, PSD3, PSMB8, PSME1, PTCH1, PTCHD4, PTEN, PTGER4, PTPRD, PTPRS, PWWP3B, QPRT, RAB13, RAB29, RAB31, RAB5B, RAB7B, RASL12, RBBP4, RBL2, RBM4, RBP5,
RCOR2, REEP5, REV3L, RFTN2, RFX5, RFX7, RGCC, RGL2, RHBDD2, RHOQ, RND3, RNF103-CHMP3, RNF13, RNF130, RNF157, RNF170, RNF207, RORA, RPH3A, RPL30, RPL34, RPL35A, RPP25L, RPS15A, RPS27,
RPS27L, RPS4Y1, RPS6KA2, RRAGB, RSPO3, RTL5, RTL8B, S100A6, SALL2, SASH1, SAT2, SATB1, SCG5, SCGB2B2, SCPEP1, SCRN2, SCYL3, SDCBP, SDK1, SELENBP1, SERF2, SERINC2, SESN1, SESN2, SFXN3,
SGCE, SH3PXD2B, SH3YL1, SHC3, SHFL, SHISAL1, SIK2, SIK3, SKAP2, SLC10A6, SLC12A7, SLC16A5, SLC25A23, SLC25A37, SLC25A6, SLC29A3, SLC2A10, SLC35E2B, SLC35H1, SLC38A6, SLC38A7, SLC39A8, SLC44A1, SLC7A8, SLC9A9,
SLPI, SMARCA1, SMIM14, SMIM43, SMOX, SNAI2, SNED1, SNN, SNRPN, SNTB1, SNX1, SNX33, SNX9, SOD2, SOWAHA, SOX12, SP8, SPART, SPATA18, SPATA20, SPG21, SPON1, SPON2, SPRY1, SREBF2,
SSH2, SSH3, ST13, ST8SIA4, STAT2, STAT5A, STAT6, STK16, STK4, STOM, STOX2, SUMF1, SUMF2, TAMALIN, TANC1, TAX1BP1, TBC1D15, TBC1D17, TBC1D20, TBC1D22B, TCEA3, TCEAL8, TCEAL9, TCF21, TCF7,
TCN2, TCP11L2, TDRD6, TEAD2, TENM4, TGFBR3, TGM2, THBS2, THBS3, THRB, THRSP, TIMM10B, TIMP2, TKT, TLCD2, TLE5, TMEM119, TMEM129, TMEM140, TMEM14C, TMEM150A, TMEM204, TMEM217, TMEM219, TMEM260,
TMEM35A, TMEM42, TMEM8B, TMEM94, TMSB4X, TMT1A, TMTC2, TMUB2, TNFAIP2, TNFRSF10B, TNFRSF11B, TNFRSF14, TNFRSF19, TNFRSF21, TNFRSF25, TNFSF12, TNFSF4, TNIK, TP53INP1, TPT1, TRANK1, TRAPPC2L, TRIM13, TRIM2, TRIM22,
TRIM47, TRIM5, TRO, TRPS1, TSC1, TSHZ2, TSKU, TSPAN14, TTC8, UAP1L1, UBE2H, UBE2L6, UBL4A, UFC1, UQCRB, USP9Y, UST, UTY, VAT1, VHL, VMA22, VPS39, VPS41, WASHC2A, WASHC2C,
WBP1, WDR19, WDR26, WDR45, WDR48, WDR59, WDR81, WIPI1, WTAP, XPC, YIPF3, YIPF4, YPEL2, YPEL5, ZBTB22, ZBTB4, ZBTB7C, ZCCHC3, ZEB2, ZER1, ZFAND5, ZFP14, ZFP90, ZFY, ZHX2,
ZKSCAN1, ZKSCAN2, ZMYM2, ZNF154, ZNF160, ZNF211, ZNF229, ZNF277, ZNF302, ZNF33A, ZNF358, ZNF383, ZNF391, ZNF438, ZNF449, ZNF470, ZNF501, ZNF521, ZNF528, ZNF606, ZNF621, ZNF75D, ZNF84

Down-regulated or lower (1702):
AAK1, AARS2, ABCB10, ABCE1, ABCF1, ABCF2, ABI1, ABL2, ABRAXAS2, ACAD9, ACADVL, ACER3, ACOD1, ACOT9, ACTG1, ACTG2, ACTL6A, ACTN1, ACTN4, ACTR1A, ACTR2, ACTR3, ADAM12, ADAM15, ADGRL4,
ADISSP, ADPRS, ADSL, AEN, AFG2A, AFG2B, AGFG1, AGK, AGPAT5, AGPS, AHCY, AHSA1, AIDA, AIMP2, AK1, AK2, AKAP11, AKT1, AKT3, AKTIP, ALCAM, ALG10B, ALG6, ALKBH5, ALMS1,
ALS2, ALYREF, AMIGO2, ANAPC1, ANAPC5, ANAPC7, ANKFY1, ANKLE2, ANKRD40, ANKRD50, ANKRD52, ANKRD54, ANLN, ANP32E, ANXA1, ANXA2, AP1B1, AP1M1, AP2M1, AP3M2, AP4E1, APAF1, APCDD1L, APOO, APPL1,
AQR, ARF1, ARF3, ARF6, ARHGAP11A, ARHGAP19, ARHGAP33, ARHGDIA, ARHGEF39, ARID1A, ARID3B, ARK2N, ARL13B, ARL6IP1, ARMC1, ARPC2, ARPC5, ARPC5L, ARPP19, ASAP2, ASCC2, ASDURF, ASH2L, ASPM, ATAD2,
ATAD3A, ATAD3B, ATAD5, ATG5, ATL2, ATP10A, ATP2B4, ATP5MC1, ATP6V1D, ATRIP, AUP1, AURKA, AURKB, AXL, AZIN1, B4GALNT1, B4GALT4, BAG3, BANF1, BARD1, BAZ1A, BAZ1B, BCAP29, BCAR3, BCAS2,
BCCIP, BCL2L12, BCL7A, BCLAF1, BDP1, BICD2, BIRC2, BIRC5, BLTP2, BMAL2, BMS1, BNC1, BOP1, BORA, BPNT2, BRCA1, BRD7, BRI3BP, BRINP3, BRIX1, BTBD1, BTBD10, BTBD6, BUB1, BUB1B,
BUB3, BUD13, BUD31, BYSL, BZW1, C10orf88, C11orf24, C12orf75, C17orf75, C18orf54, C19orf47, C1GALT1, C1QBP, C2orf69, C3orf52, C5orf34, C6orf136, C9orf153, CACYBP, CALCOCO2, CALM2, CALM3, CALU, CAMK1, CAMSAP1,
CAND1, CANT1, CANX, CAPN15, CAPRIN1, CAPZA1, CASC3, CASP2, CASP3, CAV2, CAVIN1, CBFB, CBL, CBX1, CBX3, CBX5, CCDC112, CCDC138, CCDC18, CCDC34, CCDC77, CCDC82, CCDC85C, CCDC88A, CCM2,
CCN2, CCNA2, CCNB1, CCNB2, CCNC, CCND3, CCNF, CCNI, CCNQ, CCP110, CCT2, CCT3, CCT4, CCT5, CCT6A, CCT7, CCZ1B, CD44, CDAN1, CDC123, CDC16, CDC20, CDC25A, CDC25C, CDC27,
CDC42BPA, CDC42BPB, CDC42EP3, CDC5L, CDC7, CDC73, CDCA2, CDCA3, CDCA4, CDCA5, CDCA7, CDCA8, CDH4, CDH6, CDK1, CDK12, CDK16, CDK2, CDK5RAP1, CDK5RAP2, CDK8, CDKN2C, CDT1, CDV3, CDYL,
CEBPZ, CELF1, CEMIP2, CENPA, CENPB, CENPE, CENPH, CENPI, CENPK, CENPL, CENPN, CENPO, CENPP, CENPQ, CENPT, CENPV, CENPW, CEP120, CEP128, CEP135, CEP15, CEP152, CEP192, CEP41, CEP55,
CEP57L1, CEP72, CEP78, CEP83, CEP85, CEP89, CEP97, CERS6, CHAF1A, CHAF1B, CHAMP1, CHCHD3, CHEK1, CHLSN, CHMP7, CHORDC1, CHRNB3, CHST3, CHTF18, CHTOP, CIP2A, CKAP2, CKAP4, CKAP5, CKS2,
CLN6, CLOCK, CLPB, CLPTM1L, CLSPN, CLTB, CLTCL1, CLUH, CMSS1, CNEP1R1, CNN3, CNOT1, CNOT10, CNOT11, CNOT7, CNOT9, CNPPD1, CNRIP1, CNTF, CNTROB, COA1, COASY, COL4A1, COL4A2, COLGALT1,
COLGALT2, COPS3, COPS8, CORO1C, COTL1, COX11, CPAP, CPOX, CPSF6, CRELD2, CRK, CS, CSE1L, CSTF2, CTCF, CTDSPL2, CTNNAL1, CTPS1, CTSZ, CUL1, CUL2, CUL3, CUL4A, CXorf38, CYCS,
DAG1, DBF4, DBN1, DCAF1, DCAF13, DCAF15, DCAF7, DCBLD1, DCK, DCLRE1B, DCTN3, DCTPP1, DDAH1, DDIAS, DDX1, DDX10, DDX11, DDX18, DDX20, DDX23, DDX39A, DDX41, DDX46, DDX51, DDX54,
DDX56, DDX6, DEK, DEMA1, DENND3, DENR, DESI2, DFFA, DHX15, DHX29, DHX34, DHX9, DIAPH1, DIAPH3, DKC1, DLG1, DLG5, DMTF1, DMXL2, DNA2, DNAJA3, DNAJB1, DNAJB11, DNAJB6, DNAJC11,
DNAJC5, DNAJC9, DNM2, DNMT1, DNTTIP1, DOCK9, DOHH, DOLPP1, DONSON, DOP1B, DPP8, DPY19L1, DR1, DRAP1, DROSHA, DSCC1, DSG2, DSN1, DTL, DTYMK, DUS2, DUSP12, DUSP14, DYNC1LI1, DYNC2I2,
E2F1, E2F3, E2F8, EBNA1BP2, ECT2, EDC4, EED, EEF1E1, EFTUD2, EHD1, EHD4, EIF1, EIF1AX, EIF2B3, EIF2S1, EIF2S2, EIF3B, EIF3J, EIF4A1, EIF4E, EIF4G1, EIF4G2, EIF4H, EIF5, EIF5AL1,
EIF5B, ELAC2, ELAVL1, ELK4, ELOA, ELOF1, ELOVL1, ELP4, ELP6, EMC1, EMD, EMSY, ENDOD1, ENO1, ENOPH1, ENTPD6, EPG5, EPHA2, EPHB2, EPRS1, EPS15L1, ERAL1, ERAP2, ERC1, ERCC2,
ERI1, ERLIN1, ESCO2, ESPL1, EVA1A, EXO5, EXOC5, EXOSC10, EXOSC2, EXOSC3, EXOSC6, EXOSC8, EXOSC9, EZH2, EZR, FAF1, FAM111A, FAM111B, FAM120A, FAM161A, FAM168B, FAM20B, FAM219A, FAM3C, FANCA,
FANCB, FANCE, FANCG, FANCI, FANCM, FAR1, FARP2, FARSA, FARSB, FASTKD4, FAT1, FBXO3, FBXO45, FBXO5, FCGR2C, FER, FERMT1, FERRY3, FGF1, FGF5, FGFBP1, FIBCD1, FIGNL1, FIRRM, FJX1,
FKBP4, FKBP5, FLNB, FLNC, FN3KRP, FOSL1, FOXD1, FOXE1, FOXJ3, FOXM1, FOXP1, FOXP4, FOXRED1, FPGS, FRMD5, FRYL, FTSJ1, FTSJ3, FUBP1, FURIN, FUS, FXR2, FZR1, G2E3, G3BP1,
GABBR2, GABPB1, GALNT10, GALNT2, GALP, GAS2L1, GAS2L3, GATC, GCFC2, GCN1, GCSH, GDI2, GEMIN4, GEMIN5, GEMIN6, GEN1, GINS1, GINS2, GINS3, GINS4, GIPC1, GIT1, GJD3, GLIPR1, GLTP,
GMNN, GMPPB, GMPS, GNA11, GNAI2, GNAI3, GNB4, GNL3, GNPAT, GNPDA1, GNPDA2, GOLIM4, GPAM, GPAT4, GPATCH11, GPATCH4, GPD1L, GPN1, GPN3, GPR180, GRK2, GRK6, GRWD1, GSPT1, GSTCD,
GTF2A2, GTF2H2, GTF2H2C, GTF2H3, GTF3A, GTF3C5, GTPBP3, GTPBP4, GUF1, GXYLT1, H2AX, H2AZ1, H2AZ2, H3-3B, HACD2, HADH, HAPSTR1, HARS1, HASPIN, HAT1, HAUS2, HAUS3, HAUS5, HAUS6, HAUS8,
HBS1L, HCCS, HEATR3, HELLS, HERC1, HGH1, HIP1, HIPK1, HIPK2, HIRIP3, HJURP, HLTF, HMGB1, HMGB2, HMGB3, HMGN1, HMGN2, HMGXB4, HMOX2, HNRNPA1, HNRNPA2B1, HNRNPA3, HNRNPAB, HNRNPD, HNRNPDL,
HNRNPH1, HNRNPH3, HNRNPK, HNRNPL, HNRNPM, HNRNPR, HNRNPU, HNRNPUL1, HOOK3, HOXB2, HPS5, HS3ST3A1, HSP90AA1, HSP90AB1, HSP90B1, HSPA13, HSPA8, HSPB7, HSPD1, HTATSF1, HYLS1, HYOU1, IARS1, ICMT, ID4,
IDH3A, IER5, IFRD2, IFT56, IGF2BP1, IGFBP7, IKBIP, ILF2, ILF3, ILKAP, IMP4, INCENP, INIP, INPP4A, INTS13, INTS7, IPO11, IPO4, IPO5, IPO7, IPO9, IPPK, IQCJ-SCHIP1, ITGA1, ITGA3,
ITGA5, ITGB1, ITGB3BP, ITPRID2, ITSN1, IWS1, JPT1, JPT2, KARS1, KAT6A, KATNAL1, KATNBL1, KBTBD2, KBTBD8, KCMF1, KCNMA1, KCNQ5, KCTD9, KDELR2, KDM1A, KHDRBS1, KIAA1549L, KIF11, KIF15, KIF18A,
KIF18B, KIF1B, KIF1C, KIF20B, KIF21A, KIF22, KIF23, KIF2A, KIF4A, KIF5B, KIFBP, KIFC1, KIFC3, KLC1, KLC3, KLF2, KLF5, KLF6, KLHDC10, KLHDC4, KLHL2, KMT5A, KNL1, KNSTRN, KNTC1,
KPNA2, KPNA3, KPNA4, KPNB1, L2HGDH, L3MBTL2, LAP3, LARP4B, LAS1L, LBR, LCOR, LDHA, LDLR, LIN54, LIN9, LINS1, LMNB1, LMNB2, LMO7, LMTK2, LNPK, LPGAT1, LRCH1, LRIF1, LRIG1,
LRIG3, LRP12, LRRC1, LRRC40, LRRC59, LRRC8C, LRRCC1, LRRFIP1, LRRFIP2, LRWD1, LSM11, LSM12, LTV1, LUZP1, LYAR, MACROH2A1, MAD2L1, MAD2L2, MAFK, MAGT1, MALL, MALT1, MANBAL, MANF, MAP2K1,
MAP2K3, MAP2K4, MAP3K2, MAP3K20, MAP4, MAP7D1, MAP7D3, MAPK1IP1L, MAPK9, MAPRE1, MARCHF3, MARCHF4, MARCHF5, MARK2, MASTL, MBD4, MBNL1, MCAM, MCM10, MCM3, MCM3AP, MCM4, MCM5, MCM6, MCM7,
MCM8, MCMBP, MCU, MCUB, MDC1, MDH2, MEAK7, MED13, MED14, MED24, MELK, METAP1, METTL1, MFAP3, MFHAS1, MFN2, MGLL, MICAL2, MICAL3, MICALL1, MICU2, MIGA1, MIS12, MIS18A, MIS18BP1,
MKI67, MLEC, MLXIPL, MMGT1, MMS22L, MOB4, MORF4L2, MPDU1, MPHOSPH9, MPRIP, MRE11, MRPL1, MRPL12, MRPL24, MRPL3, MRPS10, MRPS11, MRTO4, MSANTD3, MSH2, MSH3, MSH6, MSN, MSRB3, MSTO1,
MTBP, MTCL2, MTDH, MTF2, MTFR2, MTHFD1, MTIF2, MTMR12, MTMR2, MTMR6, MTMR9, MTO1, MTOR, MTPN, MUL1, MUS81, MYBL2, MYCBP, MYDGF, MYEF2, MYH9, MYL12A, MYL12B, MYL6, MYO19,
MYO5A, MYO9A, MYO9B, MZT1, NAA10, NAA15, NAA20, NAA25, NAA50, NACC1, NAE1, NALCN, NANS, NAP1L4, NARS1, NASP, NAT10, NBPF1, NCAPD2, NCAPD3, NCAPG, NCAPG2, NCAPH, NCAPH2, NCBP1,
NCKAP1, NCLN, NCOA5, NCS1, NDC1, NDE1, NDEL1, NDUFAF2, NECAP1, NECTIN3, NEDD1, NEIL3, NEK2, NEK7, NELFB, NETO2, NEU3, NHLRC2, NIFK, NIN, NIP7, NIPAL3, NKX3-1, NLN, NME1,
NOC2L, NOC3L, NOL10, NOL11, NONO, NOP14, NOP16, NOP56, NOP9, NOPCHAP1, NOTCH2, NPLOC4, NPM1, NPR2, NRAS, NRGN, NSD2, NSUN2, NT5C3A, NT5DC2, NT5DC3, NTAQ1, NTMT1, NUDC, NUDCD1,
NUDT15, NUP107, NUP153, NUP155, NUP188, NUP205, NUP214, NUP35, NUP43, NUP50, NUP54, NUP58, NUP62, NUP85, NUP88, NUP93, NUP98, NUS1, NUTF2, OBI1, OCRL, ODF2, OGA, ORC5, ORC6,
OTUD6B, OTUD7B, OTULIN, OXSR1, P2RX5, P3H2, P4HB, PA2G4, PABIR2, PAFAH1B1, PAGR1, PAICS, PAK4, PALS1, PAPSS1, PAQR3, PAQR4, PARP1, PARP2, PARPBP, PATL1, PAWR, PBK, PBRM1, PCBP1,
PCDHB11, PCMT1, PCNT, PCOLCE2, PCSK7, PDAP1, PDCD11, PDCD1LG2, PDCD6IP, PDE12, PDHA1, PDIA3, PDIA4, PDIA6, PDLIM5, PDLIM7, PDPK1, PDS5A, PDS5B, PDSS1, PDXP, PDZD8, PELP1, PFAS, PFKP,
PFN1, PFN2, PGAM5, PGM2, PHAX, PHB1, PHF19, PHF20L1, PHF6, PHIP, PHLPP2, PHRF1, PI4K2B, PIAS3, PICALM, PIEZO1, PIGW, PINX1, PITPNB, PKMYT1, PKN1, PKN2, PKNOX1, PKP4, PLA2G15,
PLCB3, PLCB4, PLEKHA2, PLEKHJ1, PLIN4, PLK1, PLK4, PLOD2, PLPP4, PLS3, PMM2, PNN, PNO1, PNPT1, POC1A, POC1B, POFUT1, POLA1, POLA2, POLD1, POLD2, POLD3, POLDIP2, POLE, POLE2,
POLE3, POLGARF, POLR1A, POLR1B, POLR1G, POLR2D, POLR2H, POLRMT, POM121, POM121C, POP7, POTEF, PPID, PPIH, PPM1G, PPP1CC, PPP1R12A, PPP1R13L, PPP1R14B, PPP1R15B, PPP2CA, PPP2R3A, PPP2R3B, PPP2R5C, PPP2R5E,
PPP3CA, PPP5C, PPP6R3, PRC1, PRELID1, PRELID3B, PRIM1, PRIM2, PRKAR2A, PRKCA, PRKDC, PRKRA, PRMT3, PRMT5, PRMT7, PROC, PROSER3, PRPF19, PRPF3, PRPF31, PRPF38B, PRPF4, PRPS1L1, PRR11, PRR14L,
PRRC2A, PSIP1, PSMA7, PSMB2, PSMB3, PSMC3, PSMC3IP, PSMC4, PSMC6, PSMD11, PSMD13, PSMD14, PSMD2, PSMD3, PSMD7, PSME3, PSME4, PSRC1, PTAR1, PTBP1, PTBP3, PTGES3, PTK2, PTP4A2, PTPDC1,
PTPN1, PTPN14, PTPRF, PTPRJ, PUF60, PUM3, PUS1, PUS7, PUS7L, PVR, PXDN, PYDC1, QSOX2, QTRT2, R3HDM1, RAB11FIP5, RAB21, RAB33B, RAB35, RAB3B, RAB8A, RABGEF1, RABGGTB, RACGAP1, RAD18,
RAD21, RAD51, RAD51AP1, RAD54B, RAD54L, RAI1, RAI14, RALY, RAN, RANBP1, RANBP17, RANBP6, RANGAP1, RAP1B, RAP1GDS1, RAPH1, RARS1, RASSF1, RB1, RBBP5, RBBP8, RBBP9, RBL1, RBM10, RBM12,
RBM14-RBM4, RBM15, RBM25, RBM3, RBM34, RBM8A, RBMX, RC3H2, RCAN1, RCAN3, RCC1, RCOR1, RDX, RECQL4, REEP4, RELT, RFC2, RFC3, RFC4, RFC5, RFLNB, RFT1, RFWD3, RGS20, RHNO1,
RHOA, RHOB, RHOBTB2, RHOC, RHPN2, RIC8A, RIOX1, RLIG1, RMI1, RNASE1, RNASE3, RNASEH2A, RNF169, RNF26, RNF4, RNF40, RNF6, RNGTT, RNPS1, RO60, RPA3, RPAP3, RPF2, RPL22L1, RPN1,
RPS6KB2, RRM1, RRP15, RRP1B, RRP9, RSRC1, RTCA, RTL3, RTTN, RUBCN, RUFY2, RUMY2, RUVBL1, RUVBL2, RWDD4, SACK1D, SAE1, SAMD4A, SAP130, SAP30, SART1, SART3, SASS6, SCARA3, SCLT1,
SCML2, SCYL2, SEC14L1, SEC14L3, SEC23A, SEC61A1, SEH1L, SELPLG, SEMA3C, SEMA3F, SEMA7A, SENP2, SENP3, SEPHS1, SERBP1, SERPINA2, SERPINA9, SERTAD1, SET, SETD3, SF1, SF3A1, SF3A3, SF3B2, SF3B3,
SF3B4, SFI1, SFPQ, SFXN5, SGO2, SGTA, SGTB, SH3BP5L, SH3RF1, SHCBP1, SKA1, SKA2, SKA3, SKI, SKIC8, SLAIN2, SLBP, SLC12A2, SLC19A1, SLC20A2, SLC25A13, SLC25A16, SLC25A17, SLC25A19, SLC25A21,
SLC25A24, SLC25A39, SLC25A4, SLC25A44, SLC25A5, SLC27A4, SLC2A8, SLC35E4, SLC38A1, SLC4A8, SLC6A4, SLC71A2, SLC7A1, SLC7A5, SLF1, SLF2, SLTM, SLX4, SMAD7, SMARCA4, SMARCC1, SMC1A, SMC3, SMC4, SMC6,
SMG5, SMG9, SMN2, SMPD4, SMTN, SMYD5, SNAPIN, SND1, SNRNP200, SNRNP25, SNRNP40, SNRPA, SNRPA1, SNRPB, SNRPD2, SNRPD3, SNRPE, SNRPF, SNX11, SOX11, SPAG5, SPAG9, SPATS2L, SPCS3, SPDL1,
SPECC1, SPHK1, SPIN4, SPIRE1, SPNS1, SPOCD1, SPRTN, SPRYD3, SPTLC2, SPTY2D1, SRCAP, SRF, SRFBP1, SRMS, SRP72, SRPRB, SRRD, SRRM1, SRRT, SRSF1, SRSF2, SRSF3, SRSF7, SRSF9, SS18,
SSB, SSNA1, SSR3, SSRP1, SSTR1, SSX2IP, STAM2, STIL, STIP1, STK10, STK33, STK39, STMN1, STOML2, STPG1, STRN, STT3B, STX2, STXBP5L, SUCLA2, SUPT16H, SURF4, SUSD5, SUV39H1, SUV39H2,
SUZ12, SYAP1, SYCE1, SYNCRIP, SYNGAP1, SYTL2, SZRD1, TACC1, TACC3, TAF13, TAF5, TAF5L, TANGO6, TAOK1, TARBP1, TARDBP, TARS1, TBC1D1, TBC1D10B, TBC1D31, TBC1D7, TBC1D9, TBCD, TBL2, TBP,
TCERG1, TCF19, TCHP, TCP1, TDP1, TEAD1, TENT4A, TEP1, TEX261, TEX30, TFAM, TFDP1, TFRC, TGFBI, TGFBRAP1, THAP12, THOP1, THRAP3, THUMPD1, TICRR, TIMELESS, TIMM10, TIMM17A, TIMM21, TIMM50,
TIPE1, TJP1, TLK2, TLN1, TLN2, TLNRD1, TMED2, TMEM106C, TMEM201, TMOD2, TMPO, TMPRSS4, TMTC3, TMX1, TMX2, TNFRSF12A, TNPO1, TNPO3, TOM1L2, TOMM34, TOMM40, TOMM5, TOMM70, TOP3A, TOPBP1,
TOR1B, TOX2, TP53BP2, TPD52L2, TPI1, TPM1, TPM3, TPM4, TPMT, TPR, TPST2, TPX2, TRA2A, TRA2B, TRAIP, TRAP1, TRAPPC10, TRAPPC6B, TRDMT1, TRIM28, TRIM59, TRIM6-TRIM34, TRIP13, TRIR, TRMT6,
TRMU, TRNAU1AP, TRNP1, TSC22D2, TSEN15, TSLIG3A, TSLIG3B, TSR1, TTC13, TTC27, TTC4, TTF1, TTF2, TTI1, TTL, TTLL12, TUBA1B, TUBA1C, TUBB, TUBB2A, TUBB3, TUBB4B, TUBB6, TUBG1, TUBGCP3,
TUBGCP4, TUBGCP5, TUFM, TWF1, TXNDC11, TXNDC12, TXNDC17, TXNDC5, TXNDC9, TXNL4A, U2AF1, U2AF2, U2SURP, UAP1, UBA1, UBA2, UBA6, UBAP2, UBASH3B, UBE2C, UBE2G1, UBE2I, UBE2K, UBE2N, UBE2T,
UBE2V2, UBE3A, UBE3C, UBR3, UBR7, UCHL3, UCHL5, UFD1, UGGT1, UHMK1, UHRF1, UHRF2, UMPS, UPF2, URB2, USO1, USP1, USP12, USP13, USP32, USP38, USP48, USP5, USP7, UTP15,
UTP4, UTP6, UXS1, VANGL1, VARS1, VASP, VAV2, VDAC1, VDAC3, VKORC1L1, VMP1, VPS13D, VPS72, VRK1, WAPL, WBP11, WDCP, WDR1, WDR3, WDR4, WDR41, WDR5, WDR62, WDR76, WDR77,
WNK4, WNT5B, WRAP53, WSB2, WWC2, WWC3, XPO1, XPO4, XPO5, XPO6, XRCC1, XRCC2, XRCC3, XRCC5, XRCC6, XYLB, XYLT1, YBX1, YEATS4, YIPF5, YWHAB, YWHAE, YWHAG, YWHAH, YWHAQ,
YWHAZ, ZBED4, ZBTB9, ZC3H14, ZCCHC4, ZDHHC18, ZDHHC21, ZDHHC5, ZDHHC6, ZMPSTE24, ZMYM1, ZNF107, ZNF142, ZNF367, ZNF473, ZNF486, ZNF672, ZNF678, ZNF714, ZNF718, ZNF736, ZRANB2, ZW10, ZWILCH, ZWINT,
ZYG11A, ZYG11B

Gene set: GSE226249 5 V 3 PIRFENIDONE HUMAN
Study: GSE226249
